YY1 KD HUMAN GSE50588 CREEDSID GENE 2802 UP
Homo sapiens, ChEA3 benchmark signatures

Content: genes that go up after a single transcription factor is knocked out, knocked down or overexpressed (GEO study)

Genes (258):
A4GALT, ABLIM1, ACD, ACOT7, ACP5, ADAM15, ADCK2, AHSA1, AKAP8, AKNA, AMMECR1, APAF1, ARL5B, ATG12, ATG9A, ATOSB, ATP5MF, ATXN7L3, B3GALNT1, B4GALT3, B9D2, BCL2L13, BCO1, BIRC6, BLTP3B,
BSG, CAMP, CARHSP1, CCDC167, CCDC34, CCDC92, CCND3, CCNF, CCR6, CD163L1, CD1C, CD27, CDC25B, CDK19, CEACAM1, CEP43, CIBAR1, CMTM7, COA3, COQ9, CPNE3, CRKL, CTNNA1, CTSB, CTSS,
CUTA, CXCL10, CXCL8, CYB561A3, CYC1, CYP1B1, DESI2, DSN1, E2F2, EEIG1, EHBP1L1, EIF6, EMC6, EMC8, EMG1, EPN1, FAM89B, FBXO28, FBXO6, FCMR, FCRL2, FCRL4, FKBP4, FLOT2, FOS,
FOXJ2, GBGT1, GDF15, GLA, GPR65, GPSM3, GRM8, GRSF1, HCFC1, HCST, HERC5, HERC6, HMCES, HRAS, HSCB, HSPH1, IFI27L1, IGFLR1, IL1B, IL7R, INKA1, IRF4, ISCU, ISG20, JOSD1,
KAT2B, KAT6A, KLHL22, LAG3, LAPTM5, LCMT1, LY96, MAP1LC3A, MAP1LC3B, MAP3K11, MAPKAPK3, MAST3, MBOAT7, MDC1, MED22, MED4, MGAT1, MND1, MPPE1, MRPL38, MRPL41, MRPL49, MRPS24, MT1F, MVP,
NAA15, NAT9, NCAPD2, NDRG3, NDUFA6, NDUFS7, NEK7, NELFA, NENF, NFYA, NICN1, NMI, NMRAL1, NR1H3, NT5C3B, NTAN1, NUDT1, NUMB, NUSAP1, OAT, OIP5, PAFAH1B1, PAOX, PAXBP1, PBK,
PDSS2, PECR, PGM3, PHYH, PIK3IP1, PIMREG, PITHD1, PITRM1, PLOD3, PNKD, PNOC, PPP3CB, PRADC1, PSMB5, PSMD8, PYCARD, RAB27A, RAB29, RALY, RASSF7, RBM23, RGCC, RHOG, RHOU, RITA1,
RNASE6, RNF121, RPL23, RPL39L, RPL41, RPS15, RPS24, RPS6KA1, RRAS, RSAD2, RUNX1, RWDD2A, S100A10, S100A4, SAC3D1, SBNO1, SDF4, SDHAF2, SEC31A, SEC62, SELENOM, SELL, SHISA5, SIRT2, SKA1,
SLC10A3, SLC1A4, SLC20A1, SLC25A43, SLC31A2, SLC35B4, SLC61A1, SLC66A3, SNHG15, SNHG6, SPATA2L, SPSB2, SRA1, SSU72, ST13, STX10, SUV39H1, TBC1D10C, TCIRG1, TDP1, TESK1, TGM2, TIGD5, TMEM11, TMEM116,
TMEM14B, TMEM59, TMEM59L, TMEM70, TMEM91, TMUB2, TNFSF4, TOR3A, TP63, TRAPPC2L, TRIM47, TYMSOS, UBE2V1, UFC1, UHMK1, VAMP5, VMA12, VPREB3, VPS11, VPS37A, VPS51, WDR20, WFS1, YPEL5, ZC3HC1,
ZFAND2A, ZFYVE26, ZNF319, ZNF581, ZNF586, ZNF746, ZNF816, ZSWIM8
